# Meglitinide

Organism: Homo sapiens
Source: Enrichr library LINCS L1000 Chem Pert Consensus Sigs
Set type: genes differentially expressed after treatment with a drug or compound
Resource: https://maayanlab.cloud/sigcom-lincs/#/Download

Up-regulated or higher (247):
ADAMTS3, ADGRF5, ADGRG2, ADO, AEBP1, AKAP12, ALOX15B, AMIGO2, APOD, ARHGAP29, ARMCX1, ATMIN, ATP8B1, AXL, AZGP1, BEX1, BGN, C2CD5, C4BPA, C7, CASP3, CAVIN3, CBX5, CCDC86, CCL19,
CCNB2, CCNF, CD40, CD81, CDC20, CDC45, CDC7, CEP170, CGA, CHD7, CHGB, CILP, CLGN, COCH, COL16A1, COL3A1, COL6A1, COL6A2, CP, CRABP1, CRABP2, CRP, CTBP2, CXCL1, CXCL13,
CXCL14, CXCL2, CXCL3, CXCL6, CYB5R2, CYP2C8, DCLK1, DCN, DDAH1, DEGS1, DHX15, DIP2A, DNAJA3, DNALI1, DPYSL3, DSE, DUSP5, E2F2, EFR3A, EIF3B, EIF5A, ELAC2, ESR1, ETS1, EXOSC10,
EXT1, FBLN2, FBXW12, FEN1, FGFR1, FLNC, FOXJ3, FRZB, FSTL1, FZD10, FZD2, G0S2, GABRP, GAL, GEM, GOLGA8H, GTSE1, GUSB, HABP2, HAUS2, HAUS3, HEY1, HMGN3, HNRNPA2B1, HNRNPD,
HNRNPL, HOXC10, HOXC6, HSD17B6, HSPA1A, HTATSF1, IGF1, IGFBP4, IL13RA2, IL6, INSM1, ISL1, ISOC1, ITIH1, KCNK3, KCNS3, KLK2, KLK3, KPNB1, KRT23, KRT7, LAP3, LGALS1, LGALS3BP, LPCAT1,
LPL, LUM, LY6E, MAT2A, MCAM, MCM3, MEST, MLPH, MMP2, MMP7, MTCL1, MTRR, MYBL1, MYH11, NCAPD3, NDNF, NEFH, NES, NID2, NNMT, NOTCH2NLA, NR3C1, NRIP1, NRIP3, NVL,
OLFM1, PAFAH1B1, PAPSS2, PBX3, PCOLCE, PCOLCE2, PDE4A, PDGFRL, PDIA3, PDLIM3, PEG10, PFDN4, PIP, PLA1A, PLAAT3, PLAC8, PLIN2, PMCH, POLR3G, PON3, PRKAR1A, PRKAR2B, PRR11, PRRC2C, PSMD11,
PTGDS, PTN, PTP4A2, PTP4A3, PUF60, RAB8A, RARRES2, RBM26, REEP1, RET, RND3, RTN2, RUFY3, RUNX1, SACS, SCG5, SCGB1D2, SCGB2A1, SCGB2A2, SCUBE2, SEMA5A, SERPING1, SEZ6L2, SHOX2, SIKE1,
SLC35D1, SLC38A4, SLC43A3, SLC5A6, SLCO1B3, SMC4, SPON2, SPP2, SPRY2, SRPX, STEAP3, STK10, STK26, SYNM, TAF5, TARP, TBC1D9, TBL1X, TENT4A, TES, TEX30, TFPI2, TGFBI, TIMP1, TMEM158,
TMEM176A, TMEM176B, TMSB15A, TNC, TNFAIP6, TNFRSF21, TOP2A, TPBG, TRAPPC3, TRIO, TSPYL5, TTC39A, TUBB6, TUBGCP3, TWIST1, TXNDC9, UCP2, VCAM1, WASL, ZBTB20, ZFPM2, ZNF160

Down-regulated or lower (245):
ABLIM1, ACAP1, ACP1, ADPRM, AFP, AHCYL1, AK4, AK5, AKR1B10, AKR1C3, ALDH1A1, ALDH6A1, ALOX5AP, ANXA3, ARPP19, ATP6V1D, B3GNT2, CAMK2N1, CAPG, CARMIL1, CAVIN2, CCK, CCNG1, CCPG1, CD74,
CD9, CDKN1A, CHMP6, CHPT1, CKB, CLCA1, CLDN10, CLDND1, CLEC5A, CLIC3, CLNS1A, CLTB, COG5, COG7, COQ8A, CPPED1, CRYL1, CST3, CSTA, CSTB, CTSC, CXADR, CXCL8, CYBRD1, CYP46A1,
DAXX, DAZAP2, DDIT4, DHRS3, DRC9, DSG3, DSP, DUSP22, ECI2, EHF, ELL2, EMP1, EMX2, ENO2, ENTPD1, EPAS1, EPHA4, ERAP2, ERGIC3, ETHE1, ETNPPL, EVI2A, EXOC5, F13A1, F2RL1,
FABP1, FAM107A, FAM162A, FBXL12, FCGBP, FCN1, FGFBP1, FGFR3, FLNA, FOSL2, FOXG1, FUCA1, FZD5, GALNT12, GASK1B, GDE1, GIPC2, GLUL, GMDS, GPC3, GPR171, GSN, GSTP1, HACD1, HBB,
HIGD1A, HLA-B, HLA-DRA, HLF, HSD11B2, ID3, IFITM1, IGBP1, IGFBP2, IL10RB, IL17RB, IL1RN, IRF1, IRF6, ITGA6, ITK, ITM2C, JAM2, JUNB, KIF1B, KLF4, KLK10, KLRB1, KRT13, KRT16,
KRT5, KRT6A, KRT6B, LCN2, LILRA2, LMO4, LTA4H, LZTS3, MAFB, MAL, MAPK14, MAST3, MBOAT7, MCTP1, MGAM, MGAT4B, MICA, MMP12, MPP1, MRPL33, MRPS16, MRS2, MS4A4A, MSRB2, NCF2,
NCF4, NDUFB5, NEBL, NEDD9, NFKBIA, NPC2, NQO1, NRGN, OPTN, PAK1, PDE8B, PDZK1IP1, PER1, PFKL, PGAM1, PI3, PIGP, PIP5K1B, PKM, PLBD1, PLCB1, PLEKHB1, PLXNB1, PRKCH, PRKCQ,
PRNP, R3HDM4, RARRES1, REEP5, RGCC, RHOC, RIPOR2, RNASE6, RNF167, RPL36, RPP14, S100A10, S100A12, S100A14, S100A2, S100A7, S100A8, S100A9, S100P, SAT1, SATB2, SCAMP1, SCNN1A, SELENOT, SERPINA1,
SERPINB1, SERPINB6, SERPINI1, SH3GLB2, SIRT3, SLA, SLC2A3, SLC31A2, SLC7A11, SLC9D1, SLPI, SNCA, SNRPB, SORT1, SPINT2, SPP1, SPRR1A, SPRR1B, SPRR3, SST, STXBP6, SUMO3, TFDP2, TGFBR2, TLR4,
TM7SF2, TMEM230, TMEM50B, TMOD3, TNFSF10, TP53I3, TPD52L1, TREM1, TSC22D3, UQCRC2, UQCRFS1, UQCRH, VIL1, VSIG4, VSNL1, YIPF5, YPEL5, ZBED2, ZMAT3, ZNF91
